# Sivelestat (sodium tetrahydrate)_HepG2/C3A

Organism: Homo sapiens
Source: Harmonizome dataset Tahoe Therapeutics Tahoe 100M Perturbation Atlas
Set type: drug perturbation
Association: gene-drug perturbation associations by differential expression of gene following drug perturbation
Measurement: gene expression by RNA-seq

Sivelestat (sodium tetrahydrate) perturbation in HepG2/C3A cell line (Tahoe Therapeutics)

Increased expression (100):
- ERRFI1 (ERBB receptor feedback inhibitor 1)
- LRMDA (leucine rich melanocyte differentiation associated)
- ROBO1 (roundabout guidance receptor 1)
- GPC6 (glypican 6)
- SAMD4A (sterile alpha motif domain containing 4A)
- FNDC3B (fibronectin type III domain containing 3B)
- MAML2 (mastermind like transcriptional coactivator 2)
- NPAS2 (neuronal PAS domain protein 2)
- PEG3 (paternally expressed 3)
- IGF2 (insulin like growth factor 2)
- FN1 (fibronectin 1)
- EHBP1 (EH domain binding protein 1)
- SOX5 (SRY-box transcription factor 5)
- RBM39 (RNA binding motif protein 39)
- INSIG2 (insulin induced gene 2)
- ATXN1 (ataxin 1)
- GBE1 (1,4-alpha-glucan branching enzyme 1)
- PTPRM (protein tyrosine phosphatase receptor type M)
- SNTB1 (syntrophin beta 1)
- DSPP (dentin sialophosphoprotein)
- AGAP1 (ArfGAP with GTPase domain, ankyrin repeat and PH domain 1)
- ITPR2 (inositol 1,4,5-trisphosphate receptor type 2)
- DCBLD2 (discoidin, CUB and LCCL domain containing 2)
- PLCB1 (phospholipase C beta 1)
- VPS54 (VPS54 subunit of GARP complex)
- PTBP3 (polypyrimidine tract binding protein 3)
- GPAM (glycerol-3-phosphate acyltransferase, mitochondrial)
- EXT1 (exostosin glycosyltransferase 1)
- OSBPL10 (oxysterol binding protein like 10)
- CAMTA1 (calmodulin binding transcription activator 1)
- RPS6KA3 (ribosomal protein S6 kinase A3)
- PTTG1IP (PTTG1 interacting protein)
- HIVEP2 (HIVEP zinc finger 2)
- TTC28 (tetratricopeptide repeat domain 28)
- ERO1A (endoplasmic reticulum oxidoreductase 1 alpha)
- BIRC6 (baculoviral IAP repeat containing 6)
- ATP10A (ATPase phospholipid transporting 10A (putative))
- MSI2 (musashi RNA binding protein 2)
- KDM7A (lysine demethylase 7A)
- NHSL1 (NHS like 1)
- STAT1 (signal transducer and activator of transcription 1)
- DTNA (dystrobrevin alpha)
- TNS1 (tensin 1)
- HOOK2 (hook microtubule tethering protein 2)
- SESTD1 (SEC14 and spectrin domain containing 1)
- SORL1 (sortilin related receptor 1)
- ACSS3 (acyl-CoA synthetase short chain family member 3)
- NEDD4L (NEDD4 like E3 ubiquitin protein ligase)
- LCOR (ligand dependent nuclear receptor corepressor)
- DST (dystonin)
- FHIP1A (FHF complex subunit HOOK interacting protein 1A)
- TBL1XR1 (TBL1X/Y related 1)
- MTUS1 (microtubule associated scaffold protein 1)
- TAS2R14 (taste 2 receptor member 14)
- ZHX2 (zinc fingers and homeoboxes 2)
- ARHGAP9 (Rho GTPase activating protein 9)
- NEDD9 (neural precursor cell expressed, developmentally down-regulated 9)
- DLC1 (DLC1 Rho GTPase activating protein)
- UACA (uveal autoantigen with coiled-coil domains and ankyrin repeats)
- VEGFA (vascular endothelial growth factor A)
- AFDN (afadin, adherens junction formation factor)
- SLC7A2 (solute carrier family 7 member 2)
- PRAG1 (PEAK1 related, kinase-activating pseudokinase 1)
- TMEM123 (transmembrane protein 123)
- SCN9A (sodium voltage-gated channel alpha subunit 9)
- MDM2 (MDM2 proto-oncogene)
- IGF2BP2 (insulin like growth factor 2 mRNA binding protein 2)
- NBAS (NBAS subunit of NRZ tethering complex)
- CCNY (cyclin Y)
- RERE (arginine-glutamic acid dipeptide repeats)
- FHIT (fragile histidine triad diadenosine triphosphatase)
- ABCA1 (ATP binding cassette subfamily A member 1)
- TBL1X (transducin beta like 1 X-linked)
- DOCK4 (dedicator of cytokinesis 4)
- RNF213 (ring finger protein 213)
- RAD51B (RAD51 paralog B)
- ZNF644 (zinc finger protein 644)
- NKD1 (NKD inhibitor of Wnt signaling pathway 1)
- PHF21A (PHD finger protein 21A)
- PLIN2 (perilipin 2)
- ZBTB20 (zinc finger and BTB domain containing 20)
- MYO1B (myosin IB)
- STK39 (serine/threonine kinase 39)
- YAP1 (Yes1 associated transcriptional regulator)
- KIAA1217 (KIAA1217)
- TNFRSF10B (TNF receptor superfamily member 10b)
- CAPZB (capping actin protein of muscle Z-line subunit beta)
- ZMYM2 (zinc finger MYM-type containing 2)
- CHKA (choline kinase alpha)
- PRELID2 (PRELI domain containing 2)
- AMBRA1 (autophagy and beclin 1 regulator 1)
- SETD5 (SET domain containing 5)
- RUNX1 (RUNX family transcription factor 1)
- CSGALNACT1 (chondroitin sulfate N-acetylgalactosaminyltransferase 1)
- ATP1A4 (ATPase Na+/K+ transporting subunit alpha 4)
- PHYHIPL (phytanoyl-CoA 2-hydroxylase interacting protein like)
- SLC20A2 (solute carrier family 20 member 2)
- KDM4C (lysine demethylase 4C)
- C3 (complement C3)
- ELL2 (elongation factor for RNA polymerase II 2)

Decreased expression (100):
- SERPINE1 (serpin family E member 1)
- MT2A (metallothionein 2A)
- RPS27A (ribosomal protein S27a)
- GAPDH (glyceraldehyde-3-phosphate dehydrogenase)
- UBC (ubiquitin C)
- HSP90AB1 (heat shock protein 90 alpha family class B member 1)
- GPC3 (glypican 3)
- TPT1 (tumor protein, translationally-controlled 1)
- RPS12 (ribosomal protein S12)
- RPL23 (ribosomal protein L23)
- RPS8 (ribosomal protein S8)
- RPS6 (ribosomal protein S6)
- ITGA2 (integrin subunit alpha 2)
- RPL37A (ribosomal protein L37a)
- APOB (apolipoprotein B)
- CCL20 (C-C motif chemokine ligand 20)
- RPLP1 (ribosomal protein lateral stalk subunit P1)
- ENO1 (enolase 1)
- IGFBP1 (insulin like growth factor binding protein 1)
- EEF2 (eukaryotic translation elongation factor 2)
- RPS24 (ribosomal protein S24)
- FTL (ferritin light chain)
- HSP90AA1 (heat shock protein 90 alpha family class A member 1)
- RPL11 (ribosomal protein L11)
- APOE (apolipoprotein E)
- RPS19 (ribosomal protein S19)
- TMSB10 (thymosin beta 10)
- APOA2 (apolipoprotein A2)
- ATP1B1 (ATPase Na+/K+ transporting subunit beta 1)
- HSPD1 (heat shock protein family D (Hsp60) member 1)
- TM4SF1 (transmembrane 4 L six family member 1)
- RPL12 (ribosomal protein L12)
- NAP1L1 (nucleosome assembly protein 1 like 1)
- RPS29 (ribosomal protein S29)
- RPS3 (ribosomal protein S3)
- RPL34 (ribosomal protein L34)
- SERPINA3 (serpin family A member 3)
- AKAP12 (A-kinase anchoring protein 12)
- JUN (Jun proto-oncogene, AP-1 transcription factor subunit)
- PTMA (prothymosin alpha)
- RPL5 (ribosomal protein L5)
- MARCKS (myristoylated alanine rich protein kinase C substrate)
- RPS21 (ribosomal protein S21)
- FBF1 (Fas binding factor 1)
- RPLP2 (ribosomal protein lateral stalk subunit P2)
- RPL9 (ribosomal protein L9)
- RPS13 (ribosomal protein S13)
- APLP2 (amyloid beta precursor like protein 2)
- RPL26 (ribosomal protein L26)
- SLC38A2 (solute carrier family 38 member 2)
- SVIL (supervillin)
- RACK1 (receptor for activated C kinase 1)
- RPS25 (ribosomal protein S25)
- RPL36 (ribosomal protein L36)
- NPM1 (nucleophosmin 1)
- ANKRD1 (ankyrin repeat domain 1)
- RRBP1 (ribosome binding protein 1)
- B2M (beta-2-microglobulin)
- RPL38 (ribosomal protein L38)
- EIF4A1 (eukaryotic translation initiation factor 4A1)
- SDC4 (syndecan 4)
- TRIM26 (tripartite motif containing 26)
- PABPC1 (poly(A) binding protein cytoplasmic 1)
- RPL35A (ribosomal protein L35a)
- RPS14 (ribosomal protein S14)
- RPL19 (ribosomal protein L19)
- DHRS2 (dehydrogenase/reductase 2)
- CFB (complement factor B)
- AMBP (alpha-1-microglobulin/bikunin precursor)
- RPS5 (ribosomal protein S5)
- ARL6IP1 (ARL6 interacting reticulophagy regulator 1)
- TIMP1 (TIMP metallopeptidase inhibitor 1)
- RPS17 (ribosomal protein S17)
- RPL10A (ribosomal protein L10a)
- KRT8 (keratin 8)
- KLF6 (KLF transcription factor 6)
- RPS10 (ribosomal protein S10)
- RPL7 (ribosomal protein L7)
- DNAJC5 (DnaJ heat shock protein family (Hsp40) member C5)
- SET (SET nuclear proto-oncogene)
- PDGFB (platelet derived growth factor subunit B)
- EEF1G (eukaryotic translation elongation factor 1 gamma)
- CPE (carboxypeptidase E)
- SERPINA1 (serpin family A member 1)
- RPL8 (ribosomal protein L8)
- PERP (p53 apoptosis effector related to PMP22)
- RPLP0 (ribosomal protein lateral stalk subunit P0)
- RPL37 (ribosomal protein L37)
- RPL31 (ribosomal protein L31)
- APOA1 (apolipoprotein A1)
- RPL36A (ribosomal protein L36a)
- RPL28 (ribosomal protein L28)
- RPS23 (ribosomal protein S23)
- PNRC1 (proline rich nuclear receptor coactivator 1)
- PRRC2C (proline rich coiled-coil 2C)
- RPL17-C18orf32 (RPL17-C18orf32 readthrough)
- RPL18 (ribosomal protein L18)
- EIF1 (eukaryotic translation initiation factor 1)
- S100A9 (S100 calcium binding protein A9)
- CELF1 (CUGBP Elav-like family member 1)
